Organism: Homo sapiens
Source: Harmonizome dataset Carcinogenome Chemical Perturbation Carcinogenicity Signatures
Set type: small molecule perturbation
Association: gene-small molecule perturbation associations by differential expression of gene following small molecule perturbation
Measurement: gene expression by L1000 assay

Increased expression (26):
UBQLN2 SLC75A1 MLLT11 P4HTM AMDHD2 ABCC5 PPARG PPP2R5E PRKCH VGLL4 HEBP1 CCNF GATA2 PRR15L RXYLT1 SRC TGFBR2 TENT4A WDR7 TRIM13 CCNA1 GPATCH8 KIF20A DNMT3A ABCB7
STK10

Decreased expression (13):
MAPK13, SLC7A5, CNDP2, DNM1L, CCDC86, LDHD, FAIM, TLR4, CCNB1, PLEKHJ1, HMGCS1, NRIP1, CXCL2

Set: CRCGN009_HEPG2_24H:P16
spironolactone 2.58 um perturbation at 24 h in HEPG2 (Carcinogenome)
